Organism: Homo sapiens
Source: BioGRID ORCS (part 2 of 2)
Library: GECKO v2 (CRISPRn, knockout, Cas9)
Format: Pool, positive and negative selection
Genes scored: 20697
Analysis: MaGeCK
Hit criterion: Score.2 (p-Value) < 0.05
Study: Zhuang X (2019), PMID 31921143

Hits, continued:
HUS1B AGGF1 BABAM2 ADSL BICD2 CEP15 KRTAP4-2 EFCC1 NDRG3 TPST1 TAS2R20 TTC27 CITED2 MID1IP1 PIK3CD CEP55 BIK DPYS RSPH9 ICOS SLC10A6 ENY2 KDELR2 GABRB3 POLD4
ACVR1B CPNE7 LRRC59 SPATA19 FSIP2 PRR14L CSNK1E ALG10 SLC29A2 CYB561D1 LMTK3 GRN SPACA4 GRB14 GLT1D1 RGS19 P4HB PRPF18 IKZF1 HAMP CTAG2 SH3BGRL NKIRAS1 ST6GALNAC2 TMEM222
ELMOD1 DDI2 CNGA3 KRTAP5-7 RAC3 ZNF580 ZNF559 SPSB4 OR10G7 WDR44 USP31 KIF14 LDHD NSD1 BET1L RD3L NAE1 CPLANE2 SPECC1L SLC48A1 C17orf78 CST7 KCNG1 FNDC10 MIR7112
OR8B8 COL4A3 GPR176 MOSPD2 MELTF SIRT4 R3HDML FREM1 TUBG1 XK NPC1L1 MIR150 ACSL6 MAN1A1 GALNT9 RELN MAFG ACKR5 KMT5B CWF19L1 PSMC3 TPMT OR4C3 ZNF800 MIR99A
NMUR1 ZFP69B TNKS2 GBP1 MIR711 KRTAP1-3 PCOLCE TLR4 CCDC166 NUDT22 CFAP46 NMB HROB YIPF1 SOX4 MIR1268B DNAJC15 KRTAP17-1 KLHL32 TMEM26 C4A MC4R KCNK4 CHRNA1 ISY1
URB2 CD276 KLHL1 SEC24C 100500833 CDK11A SYT12 ACSF2 GBP2 TCF7 NCOA7 FCRL6 RIN2 PPWD1 BIRC5 PTGR1 NASP MIR5188 MPV17L SLC44A5 INTS13 STARD9 S100A9 SNX22 MBD3L3
CREBL2 TMEM252 MIR3916 TPCN2 RNF6 ZNF410 INSM1 DEF6 MIR133A1 TCAF2 EIF4G3 RFX8 ZFP1 TMEM220 DCAF6 SPATA24 MIR4654 MAGEB4 LIMA1 ABHD8 THAP11 FEN1 SLC30A10 CAPN7 SPON2
SPTBN5 DHFR ATP23 LDHAL6A MLIP CBLIF ARHGAP19 SLC1A1 MITF SAXO6 MIR2113 LIPE UGT2A3 TTC3 MIR874 PMF1-BGLAP CIC RRM1 PWWP2A SAR1A FRY ZNF141 AP2M1 ZNF296 CDKL1
SLC25A1 SASH1 ARIH2OS PRKCH MIR8052 LPL KRIT1 PUS10 PIK3C2B MAIP1 SPATA31D3 PCSK7 GNPNAT1 MIR660 ACADM GLIS2 TUBGCP6 POLR2J2 TMEM120B SUN1 TTC17 H2BC3 ANHX TMEM25 SPATA2
MTM1 MRPL15 PPP1R9B AKT2 HNRNPL EMD CDC6 SPARC CPA6 CGAS PRMT2 MIR193A IMMP1L SPOP ZNF691 CDC26 METTL25B BTN1A1 RBBP8 OR2K2 LPO MIR101-1 NUMB MIR4738 CHD4
MEX3A OTUD1 H4C9 NCOA1 CYP2F1 PLEKHB1 ZNF45 693151 MIR4311 MIR4715 IFI44 ZNF732 BCL2L14 CNOT2 MIR374B PRDM6 DOCK2 SLC35D2 SELE RBPJ FAM114A2 BSX NTNG2 MRPL19 POLH
THOC2 TTLL3 CRLF2 FIP1L1 CBLN4 FBXO47 MIR6784 PPP1R2 ATPAF2 ENTPD5 EFNB1 H2AC4 RNF225 RIPK1 GAS6 KMO GMFB RFX5 MTRNR2L6 DNLZ PLCL2 SMO BOLA2 FUT1 CAMKK2
RNF224 TRH EBLN2 PRMT5 TIAL1 ALOX5AP EPOP RSAD1 SNTG2 MIR3200 SGPP1 SLC6A2 ADAM29 IFNA17 ANKRD46 TSTD2 NR4A2 EIF2B5 PRDM13 UBXN11 OR8K5 SCN4B KDF1 CHRNB2 ZKSCAN1
MIR3683 HTT CNTNAP2 MIR665 REDIC1 SPATA31J1 CD244 ADAMTS20 SPIB APOBR PSMA1 LINC01465 CCDC71 STEAP2 MIR4633 RUMY1 MEIOC RANGAP1 TACSTD2 MEPCE SAXO5 LCN6 TMEM141 RPL8 ZFHX2
TMEM150C ZCCHC13 ACSL1 ZNF35 MAL VEZT KCNJ14 ADCY1 C19orf25 DSTYK CXorf66 MIR885 MIR3691 SLC39A4 SCP2 HOXC9 PTH GRIA4 ZSCAN30 PDZD2 FASTKD4 STMP1 SCN9A KLRB1 SLC35E1
CSKMT HSPA1L HMGB2 CCDC110 CRIPTO BID MIR3923 TRIM21 PATL2 EBPL CTAGE6 DSCAML1 HMBS CHP2 LDB3 MIR3684 BRMS1 OSTF1 SYNGR2 ATN1 SLC12A5 NTAN1 COX7A2L SYNGR3 KLC2
WDR35 LCE2A MIR3180-3 H2AC17 HDHD5 CEACAM6 SRP54 DHRS9 DEFB136 MIR1282 GAPDHS OR6B2 SUN3 HDC TIMM17B STK10 RBM19 CD177 SRPRB L3MBTL1 INPP5B FADS2 CCNL2 HOXA6 HIF3A
MIR3945 YWHAE EXOC6 SUPT16H KLB MIR548U ACBD4 MIR6781 PLA2G4C MIR4730 ATF6B UBQLN4 MTA2 CUTA NDUFB3 RRAGA PDIA3 FGFRL1 TXK FAM32A NOX4 PKNOX2 CRISPLD1 ZC3H18 MVK
RNF24 RELT PRKCI NUDT5 NSMCE1 GNG4 PRDM7 ARHGEF15 QRFPR YTHDF2 CPXM2 BLVRB ZCWPW1 IL7R CACNG8 MIR4422 SLC41A3 A4GNT NEK8 LEMD3 CYB5R2 RAX2 UHRF1 HTRA3 MTNR1B
SAMD15 NEK7 RPL15 CALU ASXL2 ATOX1 ATAD1 MIR605 NAT16 GLUL CENPQ MYO1C MIR708 MAPKAP1 CNKSR3 NEURL1B SELENOP SLC5A8 ZDHHC16 XKR9 DIS3L SCUBE1 SH2B2 IFT140 RAD51AP1
LDLRAD3 ING4 PINLYP MIR548AG1 GTF2IRD1 CACNG4 CD163 EMC9 OR10H4 SARDH ERICH6B RPTOR BDP1 PXN CPVL HS2ST1 PEX26 ZNG1A MIR7975 GSTM4 NR2E3 FAM241A CDR2 C1QTNF7 TBC1D17
KMT2C GGA2 CHCHD2 FOXD3 VTA1 POLR1D RBMS1 DARS2 GRPEL2 SRSF12 MTFMT GPC2 UQCC3 ADGRF5 ADAM15 MACIR MTMR7 PTTG2 GAB2 RAB28 TSPO2 TMEM154 C3orf52 FBXW11 VSX2
AHNAK2 RPS25 OR5K3 SPDYE4 DBH MRPL1 GOLIM4 DUSP1 ANO5 SLC16A11 OR56B1 CYTH3 FAM86B1 CGREF1 H2BC6 SCNM1 USP6NL GAP43 XPC ZFP37 MSL2 TNFRSF17 MED14 EIF4ENIF1 MMS22L
ZFP90 PRR19 LMNB2 SLC13A3 ZNF638 KRT78 IRF4 EEF1AKMT3 RFLNB UST INPPL1 ZNF517 OR51M1 FBH1 ANKHD1 LMO7DN ZNF626 POLD3 MIR4706 PROX1 OR10AD1 TNP1 SGCD ZNF771 ANKRD61
RRP8 ALKAL1 SYAP1 GOSR2 MRPL58 CDK11B CLSTN2 HIPK3 ESRP2 LIAT1 GPRIN2 102465752 PCNA CCDC13 PIGH C3orf70 MYG1 ZNF841 FAM114A1 CPN2 MIR1972-1 XAGE5 SLC23A1 CYP21A2 TBX15
MIR548AW C1orf74 ADAMTSL2 EGLN1 FMC1-LUC7L2 100302273 CAMSAP1 CHD2 EML3 S100PBP HOOK2 GPR15LG TMEM43 TMEM143 TKT MAPK13 CBY1 SSX2 IFNA21 VDAC3 UBE2D1 MIR29C ZKSCAN2 LIPM MST1L
DUSP29 SELENOV SLC40A1 KCNIP2 YWHAH MIR2276 RDM1 SOD2 LGALS9C PRR23B RAB8A CNTN2 PTPRG TUSC1 RIMKLA MXD3 PIK3R2 BRINP3 DRC10 TTF2 PWWP2B CNTN4 CIMAP1C GK5 HOXD10
MIR4648 FZR1 ASPNAT ZBTB12 DPP4 MIR6824 SERHL2 CASP3 DLAT MIR200A CD274 ZNF419 NECAB3 KLHDC8A ZBTB9 C11orf21 PSCA HIBCH CTNNA3 FCGR1A IL17REL WASHC3 IMPG2 PRPF3 HAX1
RNF222 AP1AR LINC02909 CDC23 PARD3 MIR33A NRTN DIP2A LMAN1 ATP2B1 MARCHF3 QTGAL ARL11 MIR6165 CD52 NICN1 SRRM4 MPPE1 EPS8 HEATR5B GLG1 BMP8A C9orf43 MEI1 100616298
EDN2 TLR3 ACTL6A AKR1D1 TBC1D9 KLHL15 ITGB7 LAX1 TMEM240 CDH5 MIR2115 SCNN1A SPDYE2 LIMS2 ADGRE2 MRPL42 TEX48 TCP11X2 UBL4A PRSS58 RRP7A MIR3159 PRIMA1 LCK VPS26B
KARS1 MIR6872 GPR87 TRIM43B SRF USP44 TMEM132E MIR455 CCL11 GOLGA8B SULT1C2 CYLC2 TAF1B FBXO41 ITFG1 ODC1 ZMIZ1 REEP1 ADAM30 PINX1 OR1J2 RNF20 FDXR PDE6H ZNF470
ABTB1 BTD LCN8 NBPF9 ANKRD11 MIR1915HG KRTAP5-11 LYSMD3 CLEC4D PLEKHH3 RMND1 TMA16 MIR3199-1 PRR5-ARHGAP8 VPS39 H3C3 OR1E2 EIF4E GATC HAL OR5M9 APOA5 MIR518D SAR1B NT5DC2
EED NKTR GPATCH2L DELE1 MAST3 GTF3C5 GRSF1 GADD45G EIF3D ST3GAL4 SIGLEC11 MRPL36 MIR1197 MIR100 DNAJB4 GRID1 MIR6812 POMGNT1 HNRNPH2 AHR MIR4753 CCL28 TLCD3B ZNF549 FUCA1
DMAC2 NSMCE4A PLCB1 FBLN7 ATAD3B ALMS1 GPR88 HELB MFGE8 MIR1302-5 CDC16 ZBTB4 IGSF9 FFAR4 CLPSL2 MIR6762 ACOT11 BSN GTF2H5 CLN3 SHROOM2 RNF213 PCBP1 HNRNPCL1 ZNF169
ANAPC10 ARPC5 MIR9-2 OTUD7B SOD1 SLC37A4 SLC33A1 HLA-DQA2 DAO WDR74 TP53TG3 GMPPB SLCO5A1 SHISA2 TMA7 PLBD2 EMC8 CNTNAP3 APOLD1 MIR4481 RABGGTA CTSB MCAT KCNQ4 DHX33
TCEAL1 KRT79 SERPINA12 PIR WDR93 PPIB USP17L3 SMAP1 KRTAP19-3 AIM2 MRPS25 RMP64 TMEM208 GARS1 PCMTD1 TSLIG3C NETO2 ANKMY1 ENGASE THEMIS2 OR5T3 PRELID3B GPR183 MIR9-1 CRYL1
ISCU VPS41 ATP10B RPP40 NT5C1B-RDH14 H2AC7 TBL1XR1 RMDN3 ATP6V1B1 ARMC2 LRRC46 MIR4452 RBM43 CSTB MAP2 TRABD2A RP9 MIR5692B MIR6801 DYNLL1 UQCC1 TTC28 SLC25A19 MIR320D2 SIGLEC8
CLDN14 ALG10B USE1 BICDL2 UNC80 MIR1233-1 CCDC73 PRMT7 ST7 MIR4471 NEU1 TUBE1 DEFB110 TMED10 TNFAIP1 TRIL CD53 NAMPT EIF3J PLAGL2 MYO15A MRI1 IGFL2 OR2J2 FHDC1
TLE3 RTL6 PPP2CB PGPEP1L NECTIN1 CRELD1 GALNT10 CLLU1-AS1 MRPL2 GPR12 PTPN4 SBSPON TDRD3 AQP6 ZNF408 RPS24 MIR485 FHOD3 MRGPRX3 MIR3610 PIERCE1 MOV10 DYRK1A DCAF15 EFCAB5
MRPL39 WDR55 SGPP2 EFNA1 ADAM23 DOCK7 MTG1 IL18 H2AZ2 PMP2 SECTM1 ZFP91 WDHD1 MIR4647 STOML1 FABP3 ELAVL3 RTCB PPM1J SPATA16 WFIKKN2 LETM1 LRCH4 LOXL2 FOXE3
MIR6778 TRAPPC2L MIR670 LAMC2 ITGB5 MEF2C ZWINT CYP2B6 NXPH2 SLC38A2 DOCK8 HIP1R ZNF586 TGDS PTTG1IP LGR4 PRRX1 MYBPC2 MIR541 GPD1 FBXW10 KRABD2 IL17F MIR675 BSDC1
MCUR1 CNTD1 AMY2A MIR647 QTRT1 IER3 PDS5A TRIB2 BCL6B CASP8AP2 GRAMD1B CAP1 OR5D13 ECE2 NDUFB4 EIF4G1 HACD4 MIR3713 C19orf33 CCN1 MIR924 SIVA1 PIK3CB MIR449C SF3B2
FAM133A CCDC125 NR2F2 TDRD6 FLYWCH2 CAPZA1 ZNG1C CBFB ARSB TCTN1 FOXA3 ABTB2 ACCS CUL2 RANBP3L APRG1 FASTKD3 MIR4428 ATP5F1B MIR326 CDY2A HGD POLK MIR5193 COG7
TMEM18 NFAM1 MMP7 POLE4 SLCO1A2 VCAM1 PRRG1 HEMGN ATP5F1D ARHGAP24 PADI4 MIR4451 CEP170B TARM1 SLC34A3 NNT U2AF1L4 KCNJ11 RSPH10B TRIM28 SLC27A4 CYP2R1 ATR SCP2D1-AS1 CXCL2
CTSW MED21 RPL17 ESD DIDO1 ACKR1 PGLYRP1 SLC17A9 SAP130 SERPINB12 RRAS PROK1 LRRC70 TRIM11 KRTAP1-5 GALT SRFBP1 HAUS3 TCEAL6 CAPRIN2 CMBL GTSF1L S100A13 SNAI3 TWNK
SRPX STX4 MIR4423 PSD MIR548A3 MIR548I1 MAP6 COA4 P2RY6 MIR4521 MRPL47 SERAC1 LUC7L2 GDF9 KRTAP9-9 LRRIQ4 RDH10 KCNC2 EVI2A BCAS4 CARS1 HNRNPC MIR5090 TRIM49 MTCH1
SPTBN1 ZNF3 MTRES1 CHD3 TRAPPC9 MIR6501 KLF4 DCUN1D1 SUOX FOXRED1 SETDB1 ESYT3 TGIF2 MAP6D1 DGCR8 ZNF366 MYBL2 NUP62 SETD2 PCBD2 COX5B MCM4 MUS81 PPIP5K2 PDP1
CDK2AP2 APIP ZNF382 MRPL33 TANGO6 ARRDC4 INHBB MIR155 PRP4K CXCL12 MIR1538 CCRL2 CORO7 MIR6873 NFE2L2 MIR378D1 ZFX NAA60 NGB LSM5 RBM39 MIR6811 DTNBP1 PNMA6A DLGAP3
DEPDC7 MIR5692A1 PCDHB7 MIR1539 MIR548AX LRRC14 RIOK2 CDS2 MIDN MIR6857 LRRC49 MED10 LPCAT1 YEATS4 SPRR1B AP2A2 RPS15A ACTG1 AREL1 DGKD ITIH4 MIR609 MIR4670 SLC5A6 SLC35A5
B3GAT3 PRR12 MIR6745 HSPA4 OAF C3orf38 AURKA IRAG1 SLC23A3 C1orf174 GNL2 GABPB1 EIF4EBP1 ZNF33B OR2W1 IRF2BPL MED4 OCM ABCB6 MYBPC3 NPVF SORBS1 FOXA1 DNAH11 IMPACT
PDGFRB LCMT2 HDGF SOAT2 MIR3196 SYCE2 TTC39A NEMP1 SLC35B2 LRRC75B SHISA9 C1QB MIR126 MIR767 HOXD13 KIF22 MIR592 LNX1 SFN CEP63 MSS51 DHX15 MRPL4 SOCS4 GFM1
NAGK UBXN6 NRF1 HASPIN FNIP2 HCRT MIR4329 METTL2A FHL1 CALML6 COMTD1 LRRC41 SLC35F2 COX16 RGS7BP FUT5 PCYT1A ZNF257 EPHA10 ZFP3 PPFIA3 GZMK ABCF1 KLHL33 LTA
MIR4778 GRK5 DAD1 MIR6791 ZBTB8B IPO9 FAM20C IMP4 TNFSF12 PMF1 PPP1R18 ANKRD30A TARBP2 MIR548AD FBN3 CYBRD1 CGNL1 MEGF8 CYP2A7 LDAH GNPAT AHSG ZBTB17 RHEX SLC9A1
PHEX CXCL1 GOT1 COMMD1 SNORC LARP6 RPL34 ERCC5 DMTF1 TMED4 NME3 RAB5IF DCP1B DTNB POC1A MIR198 ATF5 PDLIM7 OTULIN MIR550A3 SLC30A5 GPR35 KIF3A RPL7A MRPL54
FAM110D H2AC20 100616209 IMMT TMEM9B MIR6830 NCAM1 LY86 AMTN SLC4A8 TMEM223 MAMDC4 NOC4L RPS6KC1 TSNARE1 C8orf44-SGK3 DNAJC12 ZNF385A CYB5R1 MIR4296 MYOF CBLC MIR6814 LINC02908 METTL2B
MIR4325 ASH1L OR56A5 UTRN MAPK12 MIR3913-1 STXBP2 ASCC1 C22orf46P STPG3 MAGOH CDK19 ELF2 MIR5581 POLR2K PCDHB4 FUOM NAGS AKT1 MIR3618 CLEC17A SUCLG1 TAS1R2 TRMT61A PRC1
GTF2E2 EIF3G GEMIN5 TMUB2 NLRP12 OR3A3 AFTPH MIR4469 MGST2 PAG1 SIGLEC9 TRIM71 MIR4494 TMEM218 ASCL1 SMARCE1 OR4B1 COL5A1 NUDT12 MIR3664 EBLN1 PTAFR CCAR1 LHFPL6 KCNK17
GPX4 ANLN BOD1L1 CD59 PPP1CB SCML2 JAKMIP3 PFDN1 UQCRFS1 HTR3E PNKP POU3F1 BTG2 ZNF510 MFSD11 MIR7515 XCR1 STK38 ENTPD4 MTOR CHRM4 SH3BP1 MIR5589 CFAP77 CADM3
ARHGDIB CCSER1 MAGEB16 MCM2 OR1I1 ZNF710 PUM1 ATP1A1 RPH3A ANTXR1 PLTP CDK5R1 IGHMBP2 ERVW-1 RAB5C GPR152 BCL6 ZC3H4 POM121C WARS1 CSE1L RGPD3 ZNF280C MIR7847 POLR1C
MAFF TMED1 KLHDC1 GALE SRRM1 GPR85 KY AGRN HMGN4 DARS1 CCKBR TRAPPC3L TAS2R30 CORO2B FAM47C RNF8 HOXC12 RAB40C FARSA PITX2 KIAA0825 VAX1 FAAH HSPE1 CASP8
CIB1 CHCHD5 C4B_2 PDCD2 MIR6825 MUTYH KCNJ16 GPR37 NPEPPS USP17L15 RFC4 IL23R MIR107 EML6 MIR30C1 SLC47A2 ASB10 NOLC1 HKDC1 PGLYRP2 DNAJB7 WNT10A AHSA2P DDN RAD51
ANXA9 PPP6R1 ATP5F1E RHBDD2 TECR MYL7 PRKD2 ZNF354B TMEM201 FAM193A ITPKA FBXL9P NPIPB5 GPR68 PSMG2 MIR574 PI16 LYPD4 CCN3 ACP4 MPZ ZFP69 ICMT SCHIP1 MFAP5
RNF146 CPLX3 CTLA4 FGF11 OR5V1 FBXO17 SPATA9 PTPRN SPRR2G SLFNL1 RDH8 HOATZ MIR938 PLEKHG6 ARRDC2 ELOVL4 MIR6756 COQ6 ZNF783 WASHC2C SUMF1 MRGBP ECHDC2 CTPS1 MIR4457
SEMA4C PPIAL4D C18orf32 CEP85 EIF3F DBNDD2 PIM2 SARNP AQP9 ABCC5 CFAP47 DDX20 CWC15 HCST ZCCHC9 MACROD1 DNAH12 LRRC66 TMEM54 ADD2 PRSS45P METAP2 PRB3 MIR3123 ASPM
PARVB ADSS2 CTSS MIR4463 PLGLB1 KLF10 CLEC4C CASP6 GPD1L MED7 SNRPG TACR2 CEP104 ALG6 ZFP42 OR8I2 MIR4700 OR11H2 LARP7 CACNA1I PDXDC1 ARRDC1-AS1 HAPSTR2 KLK14 DRAP1
CKLF ACKR2 C8orf88 H4C5 MIR7856 MIR519D KPNA3 PIGY CLEC10A RDH11 VPS35 POMK TMEM170B TDRP CELF5 OR14C36 SLC4A4 TAC1 FBXW5 FAM216A HSP90AB1 MIR429 STAT5B CDC20 SETD9
SDCBP FCN3 MAGEA12 LRRC14B CDA RAB10 TIAM1 CDC123 FANCL RMDN2 RAB4A MIR1321 PCDHB12 ZNF264 SPATA33 ARHGAP5 MIR676 CERS4 MIR4697 DEFA4 CTRB1 FAM120A2P MIR4434 TNIP3 IPO11
MIR5189 TAC3 SYVN1 MAT2A WBP4 NUDT3 NDC80 SMARCC1 NCOA4 MDH2 TRIM52 MIR632 MIR3132 CRAT ARSD EFNA3 CNIH4 FCHO1 GINS3 CARM1 SH2D4A ZNF776 ADPRH CD14 LUM
MIR608 MIR577 LRRC37B NDUFB10 SDCBP2 CISD1 BCL2L2 C1QTNF9 KLF11 MET MIR1915 FGFR1 SART1 EDA COA7 VLDLR CCDC178 HMG20B HPSE2 NELL1 RPRM EID2B TTLL1 HCFC1 BRD4
DNAJC17 CCDC102A FBXL18 TNFRSF14 MAP4K2 MIR7150 IRF2BP2 PARD6A FAT4 KLK2 DNAH3 SLC28A2 SLC35H1 CHIA CARD8 ALG5 ZNF20 SLC26A8 SF3B4 DENND2D SYNPO2 CNBD2 SIM2 SMOX NPB
MIR6792 HAO2 HMX1 MIR7162 FAM131C GMPPA PPP2R3A AGAP4 DKK3 GNG7 FOLR3 GARIN3 NPS ZNF331 CSH1 MCOLN1 CZIB TACR1 UCP3 SLC17A2 BAG5 ZAP70 DCLK1 TAX1BP1 MYADML2
CCR8 MIR6506 NFRKB MIR4650-2 PCP4L1 PPP2CA PHB1 PHF5A RNASEH1 FAM86B2 WDR7 SSUH2 MIR493 ARHGEF18 MPST RNASEK IFNE DUSP11 MIR4308 TFF1 HLA-DMA CYP7B1 LOC100533997 100616217 BYSL
ABHD4 BARHL2 LCAT PRSS56 EFTUD2 HHIPL2 C16orf54 GCSAML UBR7 CFAP299 MIR620 TMEM69 ING1 LCTL CCDC66 ASPSCR1 RNF19A CAPS SDHC KRTAP9-4 C22orf31 SARS2 AKIRIN1 PRIM1 BGN
AQP5 GPSM3 GTF2B VSTM5 GNAL PCDHA1 YARS2 KRT25 CNTNAP4 MMP10 LIAS TSPYL4 CD79A MAP2K7 CD300C TOP2B BABAM1 PARP10 OR1N2 AGMAT ADGRA1 TMEM62 KRT10 PDP2 ZNF232
AFF4 MIR204 COMMD4 MTRNR2L3 WDR82 C1orf216 OAS1 PLEC EPS15L1 MIR6777 ZNF317 DNAI2 ERH SNRNP200 MIR7851 POLR3A RMI1 MAGI2 ENTPD7 TMTC3 SFTPA2 PRRT4 RORC TPSAB1 SH3GL1
MIR519A2 SNU13 DHRS2 CSK CFAP57 FAM216B LRRC8D MIR1289-1 PEX11B RPL27 SLC10A1 PCTP PHPT1 LRIG2 SPINK14 PPP1R3G SLC22A11 ASB16 ASAP3 CARNS1 CCDC198 NSUN3 UNG MIR206 MIR4720
MIR765 VDR DIP2C TRIM15 ZMPSTE24 LRTOMT AWAT2 GBF1 RNF5 OR10H5 PLAT SNX33 TEN1 SDAD1 DMP1 TTC23L MIR661 ZNF556 ARHGAP1 DUSP9 MFSD12 PCGF5 PRPSAP2 LPCAT3 CEBPA
DYDC2 PIP MED1 HYOU1 MIR6790 ZDHHC21 SLC35G6 MRPL53 KRT74 OR4D11 POMZP3 IRS4 UBQLN2 MPRIP IQCC LCE1A AGAP6 ZNF670 RPS19BP1 CTH STRIP1 PGBDF SLC7A1 AP2S1 ITGA9
RRAS2 ANGPTL8 MIR4723 CKMT1A NBPF15 FGF1 LRRC36 RRM2B TEX2 MIR6727 HMGXB3 ST8SIA5 SGSM3 MRPL57 IL17B CYTL1 MIR345 MIR3659 ARIH1 SMPDL3B POTEI TSPO TBC1D7 TNFRSF9 CCDC88B
GPRASP1 DNM2 RNF157 PARP14 TMCO6 CDH8 SLPI SH2D1B PDGFA CPSF4L NDUFA10 OR10V1 LCE3B ATP6V1E1 SCTR ATP6V0C RPS26 HOXB2 GDPD3 ZNF831 SLC35G5 ACTN4 TICRR TRPV1 CMTM7
MRPS14 E2F4 ZNF705B LYPD6 SNRNP70 KLF16 SEC61A1 NKX6-3 MIR6776 BSCL2 BHMT2 ZBED8 PPP1R37 MXRA8 MIR4696 HEATR4 NAA15 LYZL6 NFX1 WDR59 HYAL3 BDH1 GPT DMRTA2 WDR19
IL12RB1 PARN NICOL1 NTRK1 EPB41 ZNF585A CASR FADS3 TRIR LENG9 ZNF436 SSR4 RPL24 PRKACB CHST12 MAP2K6 DLX3 IP6K3 POFUT4 CNTLN KMT2D KLHDC8B MIR212 TMEM9 CHRNB4
AXIN1 SLC11A1 PRPH2 NFIX AGAP9 SNX8 KIAA1671 PRPF31 ZNF429 MIR4799 AK1 TRAPPC13 CLDN19 SPMIP2 MIR4717 C19orf73 CISD3 SLC67A1 ZBTB16 DNAAF6 TRIM43 MIR196A2 MIR2909 MIR625 MAP3K12
OLFM4 OR56A1 RBM47 KLF15 TEX46 MCTP1 TNIP2 TMEM214 TNMD MIR6862-2 TAC4 AP3S2 TMEM171 SPC24 DUSP26 SIGLEC5 PSMD10 SRP9 VXN ZNF618 MIR509-3 RSBN1 CSDC2 LTA4H SOWAHC
CSF2 DCDC2B DNAI4 TEFM LAMTOR2 NDUFAF5 ASB7 HNF1A UGT3A1 TREX2 CAAP1 RPS3 HLA-DMB EBAG9 MIR4443 COX6B2 EPHA4 UBE2Q2P16 SVBP DAPL1 TAS2R42 TRMT61B PISD TLK2 GTF2E1
KRT18 OR2A42 MIR4531 SOS1 DZIP1L AP1M1 PRPF40A MIR5680 GYG2 SRA1 SLCO4C1 TAS2R41 HAPLN2 MCCC1 DPT SPDYE5 GTPBP1 STH PPM1L PTPRM RNASEH2A MIR6800 MIR4509-2 MIR2117 MAD1L1
SI BLK TOP1 POLR2D MIR3126 TFIP11 KNSTRN UTP25 SPPL2B MIR5006 MIR631 FOXD1 ICAM1 IRX2 PCM1 WDR81 SF3A3 RNF170 MIR381 DPF3 TMEM232 SUPV3L1 POMGNT2 MIR3195 TXNDC12
MZT1 MIR1224 BECN1 SLC9A5 MIR4279 REP15 HDAC1 SRSF3 RECQL4 NAB1 MAK SALL2 FHL3 RAB1A EIF1AX MIR3127 MADCAM1 MIR4802 CLU KRT33A TRMT112 DLC1 RAB14 HSD17B1 BBC3
GPR84 FZD1 LCE1D DEFB4A MRPL3 TENT5C ZNF274 CLMN SMU1 C8A COL25A1 LMO1 MIR943 NSFL1C CDRT15P3 AGAP3 OPN5 MIR515-1 STOM ATP6V1B2 TMEM79 C11orf71 DUOX2 BLTP3A EEF1G
CCDC120 MTFR1L ZNF394 MIR30B SIN3A RANBP10 MAX LCN15 DDOST FLI1 MIR4477A RHOV USPL1 MRPS10 CCDC80 BMAL1 DIPK1C LOC158434 HSBP1L1 EPB41L3 MIR1469 B3GNT7 ZG16B UPP2 ASMTL
CHRNA5 NAP1L3 RAC1 CIAO1 MAP3K19 SOX8 DMAP1 MIR219A2 TARBP1 POLDIP3 ST3GAL3 MIR4288 GLUD1 MIR31 KIFC1 VEZF1 OLFML1 PYCARD SERPINB5 HSD11B2 DBF4 MSANTD1 SREBF2 ANO3 DUSP10
SENP3 CRACR2B RNF216 MIR3938 MIR6780A GPR25 WDR20 MIR4718 MIR6746 OR4D2 TNPO3 ABHD17C OS9 AZGP1 SRPRA BRAP TLCD1 TAF11 INTS11 GPX7 ASXL3 PSG1 PPP1R13B PJA2 UBE2C
RAB1B MIR5684 NADSYN1 MIR6511B1 GDF1 MXI1 MIXL1 CREB3L4 RAPGEF6 OSBPL3 BPI ZNF786 HES5 MIR1184-3 MIR6069 EXOC3-AS1 MIR495 NFKB2 PEX6 LCE2B RLBP1 SIRT7 IFITM3 IL22 TMED7
MIR3651 PRG3 YPEL3 DNTTIP1 MIR6869 TMC4 GINS4 NKAP SACK1F MIR501 MIR557 DUX4L8 PKN1 IGF2BP2 CDIN1 CNKSR1 PKIG MIR4487 HPDL ACTG2 CPEB1 BMP8B MYH7 KRTCAP2 MIR1291
MIR6881 RAG2 OTOA TCOF1 ADAMTS3 H4C14 RPL27A MIR3131 SIRPB1 IGFBP2 VSNL1 SNRPA1 NCAPG MBD6 IFI27L2 MIR3161 MIR1237 H2BC4 RBM27 RNF145 TBX6 PLA2G4B HNRNPA1 NXNL2 RSRP1
LDLRAP1 SZRD1 ULK1 NKAIN1 GLOD4 MIR2682 ORC1 GGN ZBTB35 NT5C3B IQCF3 SPINDOC RPS8 HLCS KRTAP19-4 PIGL C19orf12 IGF2R ANO8 MIR8089 MMACHC BATF3 SDHD FGD6 BHLHA9
ARL2BP HSPA4L CCDC47 SMIM10 SLC39A8 APOM AHDC1 MYO1H TBC1D3F TMEM39B GOLGA6L10 LRRC23 DHCR24 DNTT ZBED4 PGM3 STAB2 ZBTB7A NAA10 KIF4A TUBB4B GGACT LENG8 ENOX2 RPS9
ALG14 OR2A14 CDK4 KLHL11 NBPF1 AFG1L SLC35E2B MT1X RPUSD1 SFSWAP FH PSMA7 THAP8 OPN3 SNRPC WDTC1 CDX1 CKAP2 MIR7-2 RPP21 UBQLNL SSRP1 ADO CD19 MPPED1
SLC22A1 SCEL SRSF2 RPUSD2 DOK3 MIR320A XIRP1 RPL31 CNBP RASGRP3 SERF2 RBM3 WDR70 RGS12 TMED9 DOHH GLRX5 SNRPA TMC8 GM2A POLE2 DNAL4 MIR4766 QSOX1 NDUFV1
COPE ESRRG RHOT2 COL5A3 KIRREL1 PACSIN1 ZNF550 LMNA P2RX5 PATL1 NCR2 APBA1 MIR7974 KIF9 SHARPIN MIR6838 SUPT5H UBE2G1 RNF34 PKMYT1 HMX3 DXO TCP1 CLEC3B DUSP21
DDHD1 PHF7 ATPAF1 RWDD1 SYMPK NECTIN2 TMEM50B ARHGAP17 ZNF609 MIR4464 STRA6 SIRAL2 STX8 SEMA3G C1orf210 LATS1 MIR4734 BTBD8 CTNNAL1 MAJIN RP2 VHL TNPO2 TRAPPC1 RGS7
TBCB MIR548O2 TMED3 TMEM147 GAS2 SLC16A6 TRIM65 GK MIEN1 OAZ2 MIR3655 MPHOSPH6 ZC2HC1A ZNF398 PTMS PPIAL4A MIR4454 MIR6740 AMER3 PIP4P2 HP PHF13 SPAST MIR937 RHBDL2
HNRNPK TCF7L1 YWHAZ UGT2B28 MIR6861 PTPRU ZBTB22 TLCD5 POLR2E ANKFY1 EVI5L CES2 GH2 MIR7850 OCEL1 MIR548AB TOMM40 ZNF513 MDC1 C1orf54 MIR3667 IDI1 CPSF4 CFAP263 CACNA1G
RSL24D1 SIL1 UQCRC1 FAAP100 MYOCD MIR1305 NKX6-2 TM7SF2 ATP13A1 USP24 PROCR MIR6797 PFN1 ZNF267 HSPA5 GTSE1 RPRML MIR140 IGFL1 RFX2 HERC1 SLC29A3 AGO4 SCGB1D4 PUDP
ATM EPS8L3 RPS2 ERCC6 ELOA MIR3665 MIR4440 UBE2J2 RICTOR LINC01621 STARD13 ANXA7 CDCA8 MFF MIR1587 SPMIP1 ZNF782 TGIF1 N4BP2L1 NKAPL PGAM2 STAR WEE1 TIGD6 FOXC2
TP53RK F8A1 PSMA3 MLLT6 TNNI3 SLC43A2 MYPN ACO2 ZNG1E MRPL11 MIR6846 CDK10 MIR4761 RIPPLY3 MIR448 ZNF791 HACD3 MARCHF9 ELAC2 DDIT3 CHRNA9 SF3A2 MIR1302-1 DDX59 ACLY
RRP1B MBD3L4 MIR219B NDUFB9 FOXD4L4 TIMM9 BIN2 SRCAP-AS1 CPT1C RASL12 PALB2 KNL1 MIR6886 TXNL4A PSMD2 ACVRL1 RPLP2 FCRL3 KRT17 WTIP ZNF165 MIR5187 CRTC1 MIR6075 GOLGA6L22
RTCA CEP192 MARCKSL1 PBRM1 ARID1A 100616177 MIR1273H KIAA1586 MIR4478 MIR4510 DTD1 ADPRM SYTL3 SRPK1 C19orf48P TSHZ1 ZNF629 SNX32 COPRS NBAS CALN1 KCNA2 FANCF SOX1 CPSF7
KATNAL2 EPN3 NDUFS7 CDC42BPG GJB2 KLHDC7A MIR6853 SMIM29 MIR4794 MIR4721 IRF7 UTP23 PTPN5 PCBP2 MMP25 DMXL2 KLHL36 CARMIL3 VEGFA MYO18A MAGEA1 PDCD7 DCAF8L2 OARD1 ARL2
CMTM8 CITED4 HNRNPU NUTM2A GAR1 B3GALT4 GUCA1A GFOD2 CDC14A LHFPL4 SIRPG SYT17 MIR4276 MIR6131 GAS8-AS1 TAAR1 GABPA MIR4493 AMFR CATSPERG ANGPT4 ELOB KRTAP9-7 HPX MTRF1
MAVS MRPL40 CHERP SEMA6A MEIS3 MESD FUBP1 SPATA31G1 DNAJC9 IMPDH2 MIR6757 MIR548AV VPS72 PTPN22 HTATIP2 MIR151A NEDD8 E4F1 CCDC9 LRRC39 MASP2 EEF1A1 KLRC4-KLRK1 ZCRB1 RPN1
ARCN1 KATNAL1 TRERF1 TAF9 CHMP1A DMRT1 NRG2 HGF NCAPG2 TRAT1 HTR1F FAM89B MIR7111 ABCB8 NME6 MIR1909 FAM180B GOLGA6L9 MIR195 THOC3 KIAA1614 PPP1R11 AQR BSG CDH22
CDIPT RND2 NCEH1 HDDC2 MIR6726 SLC5A12 ZNF740 C1QTNF4 MIR655 TEX19 RPS12 CACNA1E MRPL12 DR1 EDDM3B SIAH3 USP17L4 PSMB4 CSTF3 FBL CYB5D1 MIR653 MIR153-1 AMPD3 CDC50B
MIR6892 GOLGA6L1 CSRNP2 HAUS8 CPSF3 CCDC88C PRSS50 NDC1 PRSS36 UPK3B CCDC74A LLPH TPI1 FUS MIR2681 MLX TSLIG1 MIR619 CWC25 CELF2 MIR7853 GRK7 TARDBP TEX35 CYTH1
NMNAT1 IL12A SLC28A3 MIR1976 ZNF808 RGPD6 ATP11A MIR520G hsa-mir-3669 SLC6A9 VMAC MIB2 MYO10 ADAMTS7 PRDX2 SLC43A1 MIR3652 URGCP-MRPS24 SORBS2 DGCR6 TNXB UXT AMOTL2 COPA PPIL2
NRP2 PRR3 TAFA5 MYO1E MIR1200 MIR4533 PTGES3L-AARSD1 DCLK2 IGLON5 MMP17 CFHR5 H3C11 MIR4672 MED19 MIR8072 CYP1A2 LHX1 MIR4420 LBP NAGLU CRYBA1 MIR4445 KRTAP2-2 DYNLRB1 COL4A1
MRPL34 EEF2 INAFM1 TIGD1 ATP5ME SLC71A1 NAALADL1 MGST1 CATSPERT MIR614 MYH4 NDUFS1 ZFPL1 TTC13 MIR8060 SMN1 SPDL1 HAUS7 FIRRM FCRLB RRAD MIR5705 FASN PPP4C MIR378B
KRT12 WDR46 SPSB2 BRCA2 FJX1 RFXANK MTHFD2 DGAT1 ACSM5 MIR933 CNOT3 RPS23 HCN4 MEGF11 TTBK2 RASSF5 PEX19 PIWIL1 ZNF646 JUNB ANP32E SSB RPS10-NUDT3 GTF2H2C_2 SLC7A9
RFK PRM2 PSMD12 DDX1 SH2D6 PEAK3 ABHD17A LCE2D KCNN4 MIR6507 KDM4A BCL2L12 MIR151B MIR658 POTEG ANGPTL7 ZNF22 MIR4489 ARRDC1 ANGPTL2 BRF2 MIR7107 ENO2 ENTR1 LAMB4
SSU72 JSRP1 CGB1 ANKRD13B TCERG1 TUT1 STAC3 MIR483 SYNC USP5 DISP2 GNB3 CRISP2 HIRIP3 ACADVL KCTD21 RPL3 CCT4 RPL6 NIP7 ISY1-RAB43 PRPF19 FAM237A IFNA1 YJEFN3
RASA4B FAM76B ADAT3 MIR4291 HMGN2 MAPK15 MAD2L1 MIR1268A MIR548G PDE10A SF1 GEMIN6 MIR3681 ALKBH7 YJU2 PELI3 RAD51D LPAR3 ZMYND12 MTRNR2L1 KIF1A H2AC13 AP2A1 PCDHA10 MDM2
CHML MIR92B CNBD1 MIR4728 PAMR1 UBAP1L CGB2 NFYC COX8C ENPP2 EYS PPAT GOLGA6L4 FAM117A MIR4310 MOB4 MIR3137 CCL17 RDH5 IARS2 OTUD3 FGD3 ATP6V0D1 MIR1226 MIR3648-1
POLR3K MIR3680-1 TIMM29 MIR4441 MIR197 P2RY2 MIR548AL ADK IL12B UBXN1 RPL11 MIR301B TREML2 ZACN OR5AR1 WDR6 CPSF6 100616427 HAPLN1 CACNA2D4 MIR5591 WDR43 MT1F NDUFC2-KCTD14 OR51G1
MIR217 MIR3668 FAXDC2 CPA3 MYC PSMA6 TOP1MT SNW1 TPR MRPL18 MIR611 H3C13 BICDL1 MIR8077 HSPA8 PHOSPHO2-KLHL23 WDR3 MIR6125 RPS18 MIR1273C MIR218-2 HYKK IRF8 TCAP ALDOA
SYNJ2BP-COX16 EIF3I MIR4449 LGALS3BP DHX38 DEFB104B CCNL1 MIR4472-2 TBC1D23 MIR5001 RPL21 SNRPD3 MIR3929 102464835 MIR3120 MIR663A NCR3LG1 RPS27 ARID5B MIR6891 UCN2 MIR6511B2 RPS28 TRIM49B MZT2B
WDR1 PCDHGA2 MIR548AK MIR7108 MIR1299 RPL13A 100422970 MIR4467 UBL5 MIR378J SP2 GPSM1 MIR5689 MIR6859-2 MIR3925 EIF6 MIR6859-1 PLN OR4N5 100302165 H2AC19 MIR8086

Screen: Cancer cell response to natural killer cells in K-562, IL-2-activated NK cells 0.3 Ratio of effector cells/target cells
enes with a negative beta score indicate knock-out of the gene results in increased sensitivity to natural killer cells, genes with a positive beta score indicate knock-out of the gene shows reduced sensitivity to natural killer cells
Cells: K-562 (Chronic Myeloid Leukemia Cell Line)
Setup: NK cell exposure, 2 Days, IL-2-activated NK cells 0.3 Ratio of effector cells/target cells
Phenotype: cell proliferation
